Set: CDK5_knockdown_99_GSE27869
Species: Homo sapiens
Database: Enrichr library Kinase Perturbations from GEO
Study: GSE27869
Set type: genes differentially expressed after knockdown, knockout, mutation or overexpression of the named gene
Resource: http://www.ncbi.nlm.nih.gov/geo/

Up-regulated or higher (300):
ORC4, GOLGA8G, ANKRD28, NECAP1, STK24, SMS, RIPK2, MED4, NKIRAS2, S100A2, PHPT1, PTPRE, PHB2, SLC6A11, APOC4, NEUROG1, SUGT1, TPCN2, ZDHHC8, TRIM62, RAC1, PCID2, SUN1, ATP2C1, MAP1LC3A,
SELENOS, FBXO22, MPP1, PEBP1, MSRB3, PHACTR4, MLNR, KYAT1, MANBAL, RPS24, TMCO4, ANXA2, ALDH4A1, GUK1, GCDH, DFFB, CXorf38, EIF3J, SPAG7, BMP10, ING1, GFUS, CCT6A, RAPGEF1, MAP3K7,
DEF8, DHRS4-AS1, SAYSD1, DYNLT1, BAP1, MRPS12, ANGPTL2, VPS4B, MAFG, TRIM26, PLA2G12A, CHSY1, POLR2H, TOMM40, RBMXL1, ZC3H12A, NOTCH2, MSRA, DDX1, SRBD1, ZNF606, TM4SF19, RHOQ, MICU2, BRSK1,
UQCRFS1, GIMAP4, EMC4, PUS3, DCP1A, PTK7, FITM2, BACC1, TSKS, COX5B, LRCH2, DPF3, GLI1, INF2, AGTPBP1, EMD, RPL10A, GDF9, ZNF200, MPHOSPH9, KCTD1, STK32A, TMED7, JAM3, RMDN3,
NUB1, TIMM13, SPG7, RFC1, RNF26, TRIAP1, SYDE1, MORF4L2, ADCY3, MKNK1, ESAM, RAP1GAP, NTAN1, ZNF526, RPS3, ARL5B, TPRKB, MTRF1L, CHST11, CDC73, PDHA1, MAGED2, C2CD2L, MICAL3, CORO2B,
PRMT2IP, TM2D3, TEP1, TINF2, RAP2A, HGF, REXO4, RPS11, TSFM, COP1, KIF3C, SLC25A3, NCBP2AS2, WDR89, NUDT2, RABGAP1L, EXOC6B, BRF2, SETX, NCAPD2, NRDC, GPR12, FRA10AC1, FYRD1, FKBP4,
FASTKD4, DHRS4, SNRPF, UBA5, ACHE, VPS13D, ERP29, REC8, CCT7, VMA12, DCAF13, VANGL2, LMO2, BRD9, LRRC59, URB2, ERICH1, ALKBH3, MTCH2, ZNF337, POLR3D, CDR2L, SDC4, ABCF2, CREB1,
GGCT, DDX23, EVI2B, C6orf89, FOXP1, WIPI1, ZNF277, DHX35, LDHB, RPF2, DERL2, TCEAL8, ATP5ME, PDCD6, LGALS8, KSR1, PSMA5, JMJD7-PLA2G4B, TM9SF4, RBMS2, FBXL6, DENND3, EIF3B, VANGL1, DCAF7,
ZDHHC17, RNF166, HLA-DRB5, CIC, FERRY3, EIF2B4, ATP5PO, MRPS7, DNAJC7, PPFIA1, INTS3, PHTF1, EARS2, NSUN3, INTS12, CISD2, TVP23B, FPGS, MYLK, MC3R, HSF2BP, ATP5MF, ENOPH1, ZNF385D, EXOSC1,
FOXJ2, RPS16, LCMT2, SWT1, RCC1, CTBP2, CUTC, RPL22, BCKDK, TSPEAR, MTRFR, LIN7C, LPIN1, ACAD9, PTP4A2, ING3, PSMA4, ARHGAP22, RPLP2, RPL8, PSMB1, CLN3, LAD1, KANSL1L, CYTH1,
SNUPN, ABCG1, PMEPA1, NEDD8, SIRAL1, ATCAY, WDR37, NME2, FAHD1, MEAK7, DHCR7, NRN1, ECI1, CSTB, LIPG, MPND, SC5D, RRAS2, PLEKHO1, ECSCR, NDFIP1, LSM10, TAF1D, PPCDC, PSME3IP1,
RPS6KA5, FASTKD3, HPGDS, CHMP4B, TNNT1, SMAD5, JAK2, DDT, C1orf50, ATG7, TIMM50, VPS13C, RBM19, PHYHIPL, ZNF692, PDLIM4, ZHX2, PAGR1, FUZ, ASB7, PKN3, HSD17B10, DTWD1, HSF4, CACNB1

Down-regulated or lower (300):
ABI1, ACD, ACTR3B, ADAMTS8, ADORA2B, AGAP2, AGPAT3, ALPI, ANKRD16, ANKRD54, AP1M1, AP2S1, APPL2, AQP10, ARHGAP10, ARID5B, ARPC5L, ASF1B, ATMIN, ATOSB, ATP23, ATP5F1A, ATP6V1F, ATP7B, ATXN2,
BNIP3, BTRC, CASS4, CCDC106, CCDC88C, CD276, CD63, CD93, CDC42, CDK5, CEBPZOS, CEP68, CETN3, CGGBP1, CIB1, CLPTM1L, CLPX, CNOT10, COPS8, COQ8B, COX7B, CPSF2, CPSF6, CSNK1D, CSNK1E,
CSRP1, CTTNBP2NL, CYB5R1, CYSTM1, DCAF10, DDX6, DHX30, DHX37, DLGAP4, DNAI2, DNMT3A, DNMT3L, DNTTIP1, DPP8, DUSP12, DYNLL1, DYNLRB1, DYRK1A, EBI3, EEF1B2, EFNA2, EHMT2, ELOVL5, EMC10, EMC7,
ENC1, ENKD1, ERRFI1, ESYT2, EVL, EXOC1, EYA3, FAM120C, FBXO17, FBXO8, FBXW8, FKBP2, FNTA, FOXD2, FSCN1, GET1, GIGYF2, GLUL, GNL1, GPHRB, GRAPL, GSTK1, GTF2E1, GTF2H3, H19,
H2AJ, HAUS2, HBEGF, HCG18, HDAC8, HERC1, HINFP, HNRNPR, HOXD1, HRH3, HS1BP3, HSDL1, HSPA8, IGF2BP1, IL17RD, ILRUN, IMPA1, INIP, INPP1, INSIG2, INTS4, IRAG1, IRAK4, IRS4, ISCA2,
ITGB8, ITPRID2, KCTD13, KTI12, LDLRAP1, LINC00667, LOC81691, LRRC8D, LRRFIP1, LRTOMT, LSM1, LUC7L2, MAD2L1BP, MAEA, MARVELD1, MCM3AP, MCMBP, MED27, MED6, METTL9, MEX3C, MGA, MIB1, MLH1, MNAT1,
MRPL40, MRPS18C, MRPS26, MTDH, MTHFR, MTRES1, N4BP2L2, NAT9, NAXD, NCR3LG1, NDUFB2, NELFCD, NF2, NFYC, NGLY1, NKAPD1, NPR2, NR3C2, NTN3, NUDC, NUP160, PARVA, PARVG, PCBP1, PCBP2,
PCDHGA4, PDE6D, PELO, PEX13, PEX26, PHC2, PHF13, PHKA1, PHKG1, PIP4K2B, PITHD1, PITX3, PLAUR, PLIN2, POLR1D, POLR2D, PPM1G, PPP1R9B, PPP2R5C, PRRC2B, PRSS33, PSMA1, PTH2R, PTPN14, PTPN18,
RAB13, RAB14, RAB23, RAB27A, RAB40C, RAB6B, RAP1B, RBBP4, RBM22, RBMX2, RBPJ, RECQL5, RELT, RFTN1, RFWD3, RNASEH1, RPL15, RPL32, RPL39, RPL41, RPS27, RSL24D1, RTCB, RUFY2, RWDD1,
S100A7, SAP30, SAP30L, SARM1, SCARF2, SEC14L1, SEPTIN8, SF3B2, SIX5, SLC25A12, SLC30A5, SLC39A9, SLC7A6, SLCO4A1, SMC1A, SNRNP27, SNRPD1, SOD1, SPMAP2, SRSF3, SS18L2, SSH2, STMN1, STRIP2, STX7,
SULT1C2, SYP, SYVN1, TBCK, TEX261, TIMM21, TIMP3, TMA7, TMEM126A, TMEM185A, TMEM185B, TMEM230, TMEM51, TMEM70, TNFRSF4, TNKS2, TOMM34, TP53I3, TRAF4, TRMT5, TSR2, TWNK, TXN2, TYRO3, UBE2D1,
UBE2H, UBE2K, UBE2Q1, UBTF, UNC50, UQCR10, USF2, USP19, VPS13B, WDR13, WDR26, WDR5, WDR83, WDR83OS, WNT5A, XRCC6, ZBTB1, ZDHHC18, ZFYVE19, ZNF184, ZNF346, ZNF609, ZNF764, ZNF783, ZYG11B
